Organism: Mus musculus
Source: Enrichr library RNAseq Automatic GEO Signatures Mouse
Set type: genes differentially expressed between conditions of a GEO RNA-seq study

Up-regulated or higher (250):
2210409E12Rik, 2510002D24Rik, 3110001I22RIK, 5730455P16Rik, A730049H05Rik, Abca16, Abcf3, Acadsb, Acly, Amy1, Antkmt, Aox4, Ap5b1, Asf1b, Asns, Aspscr1, Atcay, B3gnt2, Bard1, BC004004, BC030867, Bcs1l, Bloc1s3, Bphl, Bri3bp,
Btbd6, C1qtnf12, Camk2b, Casz1, Ccdc137, Ccdc154, Cd14, Cdc45, Cdk5rap1, Celsr2, Cep131, Cited1, Cited4, Ciz1, Clec11a, Clec2g, Clp1, Cnksr1, Cnot8, Coq3, Coq4, Cox10, Cpne7, Cstf1, Cyb561d1,
Dbn1, Dcakd, Ddi2, Ddx28, Ddx59, Dennd3, Dennd6b, Desi1, Dnhd1, Doc2a, Dph1, Dph7, Dus1l, Dynll2, Echdc1, Eci1, Ei24, Eif2b3, Eif2b4, Elobl, F8a, Fbxl15, Fbxo47, Fbxo6, Fdft1,
Fdps, Fibp, Flii, Galk1, Gja4, Gm10297, Gm12626, Gm13033, GM20390, Gm3055, GM42688, Gm6741, Gm7972, Gm8756, Gmppa, Gpat4, Grina, H1f0, Haspin, Hemk1, Hesx1, Hnf1b, Hpn, Hsd17b8, Hsh2d,
Idi1, Insig1, Iqcb1, Irf3, Isoc2b, Itpkc, Kctd21, Kctd4, Kdf1, Kif21a, Lck, Ldah, Lpxn, Lrrc45, Lss, Mad2l2, Magi2, Mapre3, Mbl2, Mcrip1, Meak7, Megf6, Mpdu1, Mphosph9, Mpi,
Mrm2, Mrm3, Msmo1, Mtg1, Mtmr11, Mus81, Mvd, Mvk, Myo1h, Nat8f4, Naxd, Naxe, Neu3, Neurl4, Nf2, Nfatc2, Nmral1, Nob1, Nphp3, Npl, Nrbf2, Nsdhl, Nudt22, Nudt8, Oaf,
Otx2, Pcyt2, Pex10, Pex16, Phf1, Phf2, Phgdh, Pigs, Pmis2, Pmm2, Podxl2, Polr2a, Ppm1e, Prdm9, Preb, Prodh, Prpf40b, Prr14, Prr23a3, Pus3, Pxt1, Pygm, R3hcc1l, Rab5c, Rad23a,
Rad9a, Ralb, Ranbp17, Rapgef5, Rars2, Rbck1, Rhox9, Rmc1, Ropn1l, Rpap1, Rpusd1, Rrp36, Scd1, Scrn2, Sdk1, Setd6, Sf3a2, Sfxn2, Sigirr, Ska1, Slc10a6, Slc13a2, Slc25a10, Slc25a11, Slc25a33,
Sat2, Slc68a1, Smad9, Snip1, Acat2, Sphk1, Sptb, Srp54a, Srp68, Strada, Swsap1, Tab1, Tatdn3, TAZ, Tecr, Tgds, Thoc5, Thoc6, Thumpd3, Tm9sf1, Tmed2b, Tmem106a, Tmem125, Tmem177, Tmem52,
Tmprss9, Tnni1, Top3a, Trappc12, Treml4, Tsen54, Tvp23a, Ubc, Ublcp1, Vegfb, Vps37c, Vps52, Wdr73, Wrap53, Xbp1, Zcchc14, Zfp456, Zfp719, Zfp74, Zfp784, Zfp940, Zfp952, Zfpl1, Zfyve1, Zscan21

Down-regulated or lower (250):
Ms4a10, mt-Nd2, Cd209c, Reln, Wdpcp, Krt14, Rassf5, Hpgds, mt-Nd5, Dclk3, Dusp16, Spty2d1, Clec2l, Ctf2, Ccn1, Ct47, Cfap20dc, 1700019A02Rik, Cpne2, Adnp, Epb41l3, Atp6-ps, Ttn, Chn2, Dock7,
Lmod3, Themis3, Ppp1r15a, H2bc22, Nid1, Ccser2, Nudt10, Fchsd1, Hck, Serpine2, Rab32, Slc17a2, Wnk3, Gm14692, Rab26, Dennd2b, Adgrf5, Agrp, Sgcb, Sned1, Tmem150a, Gpx5, Rab2b, Lrp11, Tcp11,
Cgnl1, Bfsp1, Pgrmc1, Fhl2, Gmip, Top1mt, Vat1l, Angptl3, Zfp141, Epdr1, Anxa3, Pinlyp, Reps2, Zfp608, Ca2, App, Atp2c2, Ppp2r3a, Pgap1, Bdp1, Ctrl, Siglecg, Iqgap2, Taf7l2, Usp38,
Plac8, Itgb1, Acvrl1, Obsl1, Ceacam10, Gm4034, Socs6, GM10800, Trib1, Hook1, Aim2, Ntm, Cdo1, Mtrnr2l7, Cep55, Dlgap1, Pramel39-ps, Ndrg1, Vsig10l, Hba-a2, Plp1, Cplane1, Cep83, Usp9x, Snx29,
Tnfrsf9, F3, Slc6a12, Slc38a11, Fam13c, Mael, Ctag2l1, Zfp239, Slc12a2, Mcu, Mindy3, Dnajc6, Grm4, H2ac19, Zfp748, Syde1, Trip11, Golm2, Cdc73, Gm5799, Peg3, Ccng2, Gm1140, 9430069I07Rik, Ifitm3,
Bnip2, Elmod1, Radx, Gm28136, Nhs, Rad51c, Tacstd2, BC051142, Vmn1r-ps151, Il13ra1, Mindy2, Gm15703, Mylip, Elf2, Arl4c, Dmkn, Rbp2, Neo1, Kcnmb2, Map9, Nsd2, Pla2g4f, Ypel5, Myom2, Txnip,
Gm28437, Gls, Best3, Slc22a23, Atxn7l2, Piwil2, Sema3e, Txlnb, Ahctf1, Zbed6, Slc12a6, Rab6a, Hhex, Zzz3, Cbfb, Hook3, Nudt11, Ddhd2, Lrig3, Irak1bp1, Nanos1, Ubxn7, Mex3c, Gm11225, Vpreb1a,
mt-Nd4, Btg4, Ptpn12, Plcxd2, Tspan7, S100a6, Gstm3, Magec2, Jph1, Ftl1, Sec24d, Batf, H60b, Fgf4, Luzp4, Shroom2, Dipk2a, Bicdl1, GM29106, Nid2, Fstl1, Magee2, Tmem64, Wnt4, Pde8b,
Zfp948, Grin3a, Slc51a, Rfxap, Sulf1, Hspb1, Gml2, CH36-169F23.5, Ckap5, Calm5, Dctd, Memo1, Zfp790, Rnasel, Vps50, Abca14, Lrrc78, Fchsd2, Togaram1, Thbd, Hdx, Zfp781b, Cd81, Avil, Csnk1g3,
Vwa3b, Gpx3, Myof, Jmy, Asz1, Septin6, Pwwp3b, Baiap2l1, Gpx2, Frk, Lix1, Naa11, Fubp1, Slc30a1, Arhgdib, Fabp5, Ly6a, Gsto1, Mgarp, H3c14, Lrrc49, Omp, Nab1, Calm4, Kmt2c

Set: Sperm Bisulfite-Seq Stress-Induced Depressed GSE133498 1
Study: GSE133498
